# BRD-A20968261_-666_PHH_24.0_h_10.0_um

Organism: Homo sapiens
Source: Harmonizome dataset LINCS L1000 CMAP Signatures of Differentially Expressed Genes for Small Molecules
Set type: small molecule perturbation
Association: gene-small molecule associations by differential expression of gene following small molecule perturbation
Measurement: gene expression by L1000 assay

Increased expression (61):
- 1060P11.3
- ADAMTS5 (ADAM metallopeptidase with thrombospondin type 1 motif 5)
- ALCAM (activated leukocyte cell adhesion molecule)
- BST2 (bone marrow stromal cell antigen 2)
- C4BPA (complement component 4 binding protein alpha)
- C4BPB (complement component 4 binding protein beta)
- CDKN1C (cyclin dependent kinase inhibitor 1C)
- CDKN2A (cyclin dependent kinase inhibitor 2A)
- CLU (clusterin)
- CPVL (carboxypeptidase vitellogenic like)
- CX3CR1 (C-X3-C motif chemokine receptor 1)
- DDX3Y (DEAD-box helicase 3 Y-linked)
- DEFB1 (defensin beta 1)
- DKFZP586I1420 (uncharacterized protein DKFZp586I1420)
- DNAJC12 (DnaJ heat shock protein family (Hsp40) member C12)
- DUSP2 (dual specificity phosphatase 2)
- EGR3 (early growth response 3)
- ENDOD1 (endonuclease domain containing 1)
- FOLR1 (folate receptor alpha)
- GALNT10 (polypeptide N-acetylgalactosaminyltransferase 10)
- GATA3 (GATA binding protein 3)
- HBD (hemoglobin subunit delta)
- IGF2BP3 (insulin like growth factor 2 mRNA binding protein 3)
- ITPR3 (inositol 1,4,5-trisphosphate receptor type 3)
- JADE2 (jade family PHD finger 2)
- KCNS3 (potassium voltage-gated channel modifier subfamily S member 3)
- KDELR3 (KDEL endoplasmic reticulum protein retention receptor 3)
- KRT7 (keratin 7)
- LAPTM4B (lysosomal protein transmembrane 4 beta)
- LEPR (leptin receptor)
- LIF (LIF interleukin 6 family cytokine)
- LIMCH1 (LIM and calponin homology domains 1)
- MET (MET proto-oncogene, receptor tyrosine kinase)
- NAV3 (neuron navigator 3)
- NOTCH2 (notch receptor 2)
- NR3C1 (nuclear receptor subfamily 3 group C member 1)
- PGC (progastricsin)
- PTGER4 (prostaglandin E receptor 4)
- PYCR1 (pyrroline-5-carboxylate reductase 1)
- RPL39L (ribosomal protein L39 like)
- RPS4Y1 (ribosomal protein S4 Y-linked 1)
- RUNX3 (RUNX family transcription factor 3)
- SFRP1 (secreted frizzled related protein 1)
- SNHG32 (small nucleolar RNA host gene 32)
- SOX4 (SRY-box transcription factor 4)
- SPTLC2 (serine palmitoyltransferase long chain base subunit 2)
- STC2 (stanniocalcin 2)
- TCFL5 (transcription factor like 5)
- TENT5A (terminal nucleotidyltransferase 5A)
- TFF2 (trefoil factor 2)
- TGFBR2 (transforming growth factor beta receptor 2)
- TIAM1 (TIAM Rac1 associated GEF 1)
- TMEM243 (transmembrane protein 243)
- TMPRSS3 (transmembrane serine protease 3)
- TNC (tenascin C)
- TSPAN13 (tetraspanin 13)
- TXNIP (thioredoxin interacting protein)
- UCP2 (uncoupling protein 2)
- USP1 (ubiquitin specific peptidase 1)
- WFDC2 (WAP four-disulfide core domain 2)
- WT1 (WT1 transcription factor)

Decreased expression (82):
MT1X CERS6 FN1 CEACAM5 IL17RB CDK5 DDC MT1M CD52 HIRA AKAP1 MSMB NSDHL LRP4 ETHE1 COQ9 IGLJ3 PLIN2 ASPN IGHM CCND2 MSMO1 MMP9 ENOPH1 MAOA
GSPT2 CLEC11A SERPINE1 BEX1 IGKC LYZ IDH1 A2M IGHD PRUNE2 NPEPL1 RGS5 IGLV3-19 ALDH5A1 REG1A FABP1 ECM1 ITGAE CTSK CAVIN1 UGDH IL13RA2 COL6A2 HILPDA CIAO2B
ALDH7A1 FASN PCP4 SPARC S100P ZYX CD99 CETN2 BID KRT13 CKB CD44 SCG2 SMC1A CX3CL1 FABP4 PLBD1 OLFM4 ANGPT2 SAT1 CEACAM6 HSPH1 SUPT4H1 CAMK2N1 ACD
TUBA1A XIST CYCS G0S2 SPRY4 SPON2 CXCL13
